Gene set: SPDL1
Species: Homo sapiens
Database: Harmonizome dataset CM4AI KOLF21J CRISPRi Gene Perturbation Atlas
Description: spindle apparatus coiled-coil protein 1.  (NCBI Entrez Gene Database, 54908)
Set type: gene perturbation
Association: gene-gene perturbation associations by differential expression of gene A following perturbation of gene B
Measurement: gene expression by RNA-seq

Increased expression (104):
MEIS3, CDCA3, H2AC6, AKAP17A, UBTD2, IMP4, CMPK1, NDUFAF5, LPIN1, RPL7L1, TSLIG1, BCL2L12, PLCB3, ANKRD52, FLAD1, BRD3, ISG15, JPT1, SOHLH2, KDELR1, H2AZ1, MSL1, SLC30A3, TTYH1, LURAP1L,
MRPL54, SESTD1, ATG101, DIS3, TBC1D32, CYP51A1, SFT2D2, MRNIP, RPS9, RPS28, RBBP6, NAA30, KCTD14, ERLIN2, ST6GALNAC6, MYBBP1A, SNCA, ANXA11, VAMP2, STON1, BTBD3, U2AF2, VEGFB, TFIP11, OTUD7B,
PYCARD, TMED3, CASP2, PID1, C19orf81, SRPRB, TRAF2, MSMO1, NLE1, CISD2, TRIM28, BCL2L1, SERF2, GIPC1, HMGN3, DDX1, IVD, FBXW8, GATC, ACTB, NAA20, RNASET2, SCRN3, CWF19L2, KCNN2,
RPLP1, RPS2, RPS5, DVL2, CYB5R2, IFT43, FAM193B, EML1, KLHL4, MAZ, MCM5, CCDC50, MRPL11, APEX1, BABAM2, MRPL19, THOC5, HSD17B12, MTX1, LGI2, UROD, MARCKSL1, PRSS8, ANAPC13, ASAP3,
EDNRB, TPT1, C1QBP, PIP4K2A

Decreased expression (122):
- DENND2A (DENN domain containing 2A)
- DIS3L2 (DIS3 like 3'-5' exoribonuclease 2)
- METTL2A (methyltransferase 2A, tRNA N3-cytidine)
- KPNA3 (karyopherin subunit alpha 3)
- DCAF5 (DDB1 and CUL4 associated factor 5)
- KCNH8 (potassium voltage-gated channel subfamily H member 8)
- HPF1 (histone PARylation factor 1)
- DNA2 (DNA replication helicase/nuclease 2)
- ATP6AP2 (ATPase H+ transporting accessory protein 2)
- ZMYND19 (zinc finger MYND-type containing 19)
- FAM168B (family with sequence similarity 168 member B)
- MTHFS (methenyltetrahydrofolate synthetase)
- DEAF1 (DEAF1 transcription factor)
- ZNF480 (zinc finger protein 480)
- NSUN7 (NOP2/Sun RNA methyltransferase family member 7)
- CAMSAP1 (calmodulin regulated spectrin associated protein 1)
- ANKRD12 (ankyrin repeat domain 12)
- CSMD1 (CUB and Sushi multiple domains 1)
- DIP2A (DIP2 acetate--CoA ligase A)
- JPH4 (junctophilin 4)
- VBP1 (VHL binding protein 1)
- ITPR3 (inositol 1,4,5-trisphosphate receptor type 3)
- COL6A1 (collagen type VI alpha 1 chain)
- CRMP1 (collapsin response mediator protein 1)
- PSMD9 (proteasome 26S subunit, non-ATPase 9)
- PFDN1 (prefoldin subunit 1)
- ZSCAN10 (zinc finger and SCAN domain containing 10)
- WASHC4 (WASH complex subunit 4)
- ZNF664-RFLNA (ZNF664-RFLNA readthrough)
- GNAI1 (G protein subunit alpha i1)
- NSFL1C (NSFL1 cofactor)
- KAT8 (lysine acetyltransferase 8)
- RMI1 (RecQ mediated genome instability 1)
- CDH4 (cadherin 4)
- CDK18 (cyclin dependent kinase 18)
- GVQW3 (GVQW motif containing 3)
- SLC7A6OS (solute carrier family 7 member 6 opposite strand)
- KCNC4 (potassium voltage-gated channel subfamily C member 4)
- NUP43 (nucleoporin 43)
- TRAPPC10 (trafficking protein particle complex subunit 10)
- LZTS2 (leucine zipper tumor suppressor 2)
- ZNF326 (zinc finger protein 326)
- PTPRF (protein tyrosine phosphatase receptor type F)
- ZGRF1 (zinc finger GRF-type containing 1)
- MBOAT2 (membrane bound glycerophospholipid O-acyltransferase 2)
- SRD5A3 (steroid 5 alpha-reductase 3)
- AGK (acylglycerol kinase)
- ABCC1 (ATP binding cassette subfamily C member 1 (ABCC1 blood group))
- SLF1 (SMC5/6 complex localization factor 1)
- LRRC28 (leucine rich repeat containing 28)
- CARD19 (caspase recruitment domain family member 19)
- ERLEC1 (endoplasmic reticulum lectin 1)
- LRGUK (leucine rich repeats and guanylate kinase domain containing)
- BCAP29 (B cell receptor associated protein 29)
- ETAA1 (ETAA1 activator of ATR kinase)
- RNF149 (ring finger protein 149)
- CNST (consortin, connexin sorting protein)
- FKBP11 (FKBP prolyl isomerase 11)
- KNTC1 (kinetochore associated 1)
- VPS33A (VPS33A core subunit of CORVET and HOPS complexes)
- GPAT4 (glycerol-3-phosphate acyltransferase 4)
- DAZAP2 (DAZ associated protein 2)
- RNF111 (ring finger protein 111)
- CCNT1 (cyclin T1)
- SYVN1 (synoviolin 1)
- CERS5 (ceramide synthase 5)
- USF3 (upstream transcription factor family member 3)
- PHAF1 (phagophore assembly factor 1)
- MTMR12 (myotubularin related protein 12)
- C5orf24 (chromosome 5 open reading frame 24)
- AP5M1 (adaptor related protein complex 5 subunit mu 1)
- GPCPD1 (glycerophosphocholine phosphodiesterase 1)
- BLCAP (BLCAP apoptosis inducing factor)
- IL34 (interleukin 34)
- RBM22 (RNA binding motif protein 22)
- CHLSN (cholesin)
- RIDA (reactive intermediate imine deaminase A)
- QTRT2 (queuine tRNA-ribosyltransferase accessory subunit 2)
- MYO5C (myosin VC)
- THAP11 (THAP domain containing 11)
- SHISA5 (shisa family member 5)
- COL14A1 (collagen type XIV alpha 1 chain)
- CHTF18 (chromosome transmission fidelity factor 18)
- TAOK3 (TAO kinase 3)
- NIP7 (nucleolar pre-rRNA processing protein NIP7)
- LSM1 (LSM1 homolog, mRNA degradation associated)
- GEMIN8 (gem nuclear organelle associated protein 8)
- PCDH7 (protocadherin 7)
- ZDHHC5 (zDHHC palmitoyltransferase 5)
- BARD1 (BRCA1 associated RING domain 1)
- FRMD4A (FERM domain containing 4A)
- CIT (citron rho-interacting serine/threonine kinase)
- YAP1 (Yes1 associated transcriptional regulator)
- TTC21B (tetratricopeptide repeat domain 21B)
- MPPED2 (metallophosphoesterase domain containing 2)
- SLC25A21 (solute carrier family 25 member 21)
- SDHAF3 (succinate dehydrogenase complex assembly factor 3)
- ATAD2 (ATPase family AAA domain containing 2)
- CEP43 (centrosomal protein 43)
- CSNK1G2 (casein kinase 1 gamma 2)
- ADAMTS12 (ADAM metallopeptidase with thrombospondin type 1 motif 12)
- FAM234A (family with sequence similarity 234 member A)
- RAB2B (RAB2B, member RAS oncogene family)
- TBCEL (tubulin folding cofactor E like)
- FIG4 (FIG4 phosphoinositide 5-phosphatase)
- HECA (HECA ribonucleoprotein granule regulator)
- TIMP3 (TIMP metallopeptidase inhibitor 3)
- TSPAN14 (tetraspanin 14)
- SELENON (selenoprotein N)
- ZNG1B (Zn regulated GTPase metalloprotein activator 1B)
- RMND5A (required for meiotic nuclear division 5 homolog A)
- SVBP (small vasohibin binding protein)
- MYO5A (myosin VA)
- DRAM1 (DNA damage regulated autophagy modulator 1)
- PCGF6 (polycomb group ring finger 6)
- RSPRY1 (ring finger and SPRY domain containing 1)
- POLE3 (DNA polymerase epsilon 3, accessory subunit)
- SV2A (synaptic vesicle glycoprotein 2A)
- ORC1 (origin recognition complex subunit 1)
- BCOR (BCL6 corepressor)
- INTS3 (integrator complex subunit 3)
- MBIP (MAP3K12 binding inhibitory protein 1)
